# Lipoic acid_NCI-H661

Organism: Homo sapiens
Source: Harmonizome dataset Tahoe Therapeutics Tahoe 100M Perturbation Atlas
Set type: drug perturbation
Association: gene-drug perturbation associations by differential expression of gene following drug perturbation
Measurement: gene expression by RNA-seq

Lipoic acid perturbation in NCI-H661 cell line (Tahoe Therapeutics)

Increased expression (100):
- ZEB2 (zinc finger E-box binding homeobox 2)
- ANKRD33B (ankyrin repeat domain 33B)
- COL5A2 (collagen type V alpha 2 chain)
- NTM (neurotrimin)
- GLS2 (glutaminase 2)
- TTC3 (tetratricopeptide repeat domain 3)
- CHD1 (chromodomain helicase DNA binding protein 1)
- DST (dystonin)
- DYRK1A (dual specificity tyrosine phosphorylation regulated kinase 1A)
- SLC2A13 (solute carrier family 2 member 13)
- SMG1 (SMG1 nonsense mediated mRNA decay associated PI3K related kinase)
- BTBD9 (BTB domain containing 9)
- CABLES1 (Cdk5 and Abl enzyme substrate 1)
- P4HB (prolyl 4-hydroxylase subunit beta)
- TGFB2 (transforming growth factor beta 2)
- SERTAD2 (SERTA domain containing 2)
- SFPQ (splicing factor proline and glutamine rich)
- WDFY3 (WD repeat and FYVE domain containing 3)
- INTS6 (integrator complex subunit 6)
- FOXP2 (forkhead box P2)
- B4GALT5 (beta-1,4-galactosyltransferase 5)
- LRP12 (LDL receptor related protein 12)
- SPPL3 (signal peptide peptidase like 3)
- NFAT5 (nuclear factor of activated T cells 5)
- CALR (calreticulin)
- CAMTA1 (calmodulin binding transcription activator 1)
- TRIO (trio Rho guanine nucleotide exchange factor)
- VMP1 (vacuole membrane protein 1)
- PUM2 (pumilio RNA binding family member 2)
- TNFRSF19 (TNF receptor superfamily member 19)
- TSC22D2 (TSC22 domain family member 2)
- NFKBIA (NFKB inhibitor alpha)
- KCNJ6 (potassium inwardly rectifying channel subfamily J member 6)
- TIPARP (TCDD inducible poly(ADP-ribose) polymerase)
- OSBPL8 (oxysterol binding protein like 8)
- PPP2R2D (protein phosphatase 2 regulatory subunit Bdelta)
- SMCHD1 (structural maintenance of chromosomes flexible hinge domain containing 1)
- SORBS2 (sorbin and SH3 domain containing 2)
- ZSWIM6 (zinc finger SWIM-type containing 6)
- UBN2 (ubinuclein 2)
- HMGA2 (high mobility group AT-hook 2)
- USP34 (ubiquitin specific peptidase 34)
- DNAJC3 (DnaJ heat shock protein family (Hsp40) member C3)
- RYBP (RING1 and YY1 binding protein)
- HIVEP2 (HIVEP zinc finger 2)
- QKI (QKI, KH domain containing RNA binding)
- CITED2 (Cbp/p300 interacting transactivator with ED-rich tail 2)
- ELF2 (E74 like ETS transcription factor 2)
- NSUN6 (NOP2/Sun RNA methyltransferase 6)
- MTF2 (metal response element binding transcription factor 2)
- XPO6 (exportin 6)
- SLC4A7 (solute carrier family 4 member 7)
- HERPUD1 (homocysteine inducible ER protein with ubiquitin like domain 1)
- TENM3 (teneurin transmembrane protein 3)
- CUL4B (cullin 4B)
- RAB3GAP2 (RAB3 GTPase activating non-catalytic protein subunit 2)
- PER1 (period circadian regulator 1)
- EPB41L3 (erythrocyte membrane protein band 4.1 like 3)
- PTEN (phosphatase and tensin homolog)
- TEAD1 (TEA domain transcription factor 1)
- PAWR (pro-apoptotic WT1 regulator)
- STK38L (serine/threonine kinase 38 like)
- CDK12 (cyclin dependent kinase 12)
- COL6A3 (collagen type VI alpha 3 chain)
- ATP2C1 (ATPase secretory pathway Ca2+ transporting 1)
- LUC7L3 (LUC7 like 3 pre-mRNA splicing factor)
- MBNL2 (muscleblind like splicing regulator 2)
- ELOVL5 (ELOVL fatty acid elongase 5)
- MAD1L1 (mitotic arrest deficient 1 like 1)
- NCKAP1 (NCK associated protein 1)
- TLE1 (TLE family member 1, transcriptional corepressor)
- CMSS1 (cms1 ribosomal small subunit homolog)
- MGAT5 (alpha-1,6-mannosylglycoprotein 6-beta-N-acetylglucosaminyltransferase)
- TFG (trafficking from ER to golgi regulator)
- USO1 (USO1 vesicle transport factor)
- SIPA1L1 (signal induced proliferation associated 1 like 1)
- RPE (ribulose-5-phosphate-3-epimerase)
- CELF2 (CUGBP Elav-like family member 2)
- CSRNP3 (cysteine and serine rich nuclear protein 3)
- CPNE8 (copine 8)
- KDM6A (lysine demethylase 6A)
- RNF145 (ring finger protein 145)
- HMGCS1 (3-hydroxy-3-methylglutaryl-CoA synthase 1)
- EEF1A1 (eukaryotic translation elongation factor 1 alpha 1)
- ZC3HAV1 (zinc finger CCCH-type containing, antiviral 1)
- GPBP1 (GC-rich promoter binding protein 1)
- SETD2 (SET domain containing 2, histone lysine methyltransferase)
- DAG1 (dystroglycan 1)
- ATP9B (ATPase phospholipid transporting 9B)
- DHX8 (DEAH-box helicase 8)
- PTBP2 (polypyrimidine tract binding protein 2)
- THBS1 (thrombospondin 1)
- APBA1 (amyloid beta precursor protein binding family A member 1)
- FMR1 (fragile X messenger ribonucleoprotein 1)
- FIGN (fidgetin, microtubule severing factor)
- ATP5F1B (ATP synthase F1 subunit beta)
- PAG1 (phosphoprotein membrane anchor with glycosphingolipid microdomains 1)
- WASL (WASP like actin nucleation promoting factor)
- TUFT1 (tuftelin 1)
- RLIM (ring finger protein, LIM domain interacting)

Decreased expression (100):
ERBB4, COL11A1, CADM2, IMMP2L, PCLO, CTNNA3, CDH6, ADGRV1, ADGRL2, GPC3, CTNNA2, CDH10, VIM, PHIP, PCDH9, PTMA, COL1A2, BMPR2, UACA, CSMD3, SLIT2, NHSL1, ROBO1, NPAS3, PARD3B,
NUCKS1, PGK1, NIPBL, NEBL, ADGRL3, TOP2A, DARS1, ACTG1, HSP90AB1, GAPDH, PRKD1, ARHGAP15, BIRC6, STAG2, RPS8, HS6ST2, TTC28, TMSB10, BMPR1A, COL3A1, RERE, GULP1, NRXN1, MDK, RPS6,
AKAP12, COLGALT2, GNAS, FST, TPT1, SEMA3E, JMJD1C, SLC30A8, NCAM2, UTRN, RPLP1, SEMA3A, IGF2BP3, RAI1, PDE4D, HSP90AA1, KDM5B, TMSB4X, RALGAPA1, SEMA3D, BACH2, SOX2, P4HA1, IRF2BP2, RPS16,
RAD21, KCNQ5, PLEKHG1, STRN3, ZMYM2, HMCN1, MED13L, H1-0, KLHL5, DNAJC1, PBX3, RBMS3, MARCHF6, ENO1, TNS3, MLLT10, MYL12B, PCDH7, SF3B2, MRPS30, SMC3, PRPF40A, MAML2, SAMD4B, NRG1
